CRCGN015_MCF10A.WT.HP_24H:F11
Homo sapiens, Harmonizome dataset Carcinogenome Chemical Perturbation Carcinogenicity Signatures

cyclohexylamine.hcl 33.82 um perturbation at 24 h in MCF10A.WT.HP (Carcinogenome)

Set type: small molecule perturbation
Association: gene-small molecule perturbation associations by differential expression of gene following small molecule perturbation
Measurement: gene expression by L1000 assay

Increased expression (9):
FGFR4, ADGRE5, PPP1R13B, COPS7A, THYN1, WIF1, EPN2, CGRRF1, ACAA1

Decreased expression (17):
- AKR7A2 (aldo-keto reductase family 7 member A2)
- AKR7A3 (aldo-keto reductase family 7 member A3)
- ISOC1 (isochorismatase domain containing 1)
- GDF15 (growth differentiation factor 15)
- CCNB1 (cyclin B1)
- DNAJA3 (DnaJ heat shock protein family (Hsp40) member A3)
- HAT1 (histone acetyltransferase 1)
- ANXA2 (annexin A2)
- PRPF4 (pre-mRNA splicing tri-snRNP complex factor PRPF4)
- TCTA (T cell leukemia translocation altered)
- RXYLT1 (ribitol xylosyltransferase 1)
- LYPLA1 (lysophospholipase 1)
- IRF2BP1 (interferon regulatory factor 2 binding protein 1)
- DLX2 (distal-less homeobox 2)
- LINC02762 (long independently transcribed non-coding RNA 2762)
- SLC6A9 (solute carrier family 6 member 9)
- CEBPB (CCAAT enhancer binding protein beta)
